Organism: Homo sapiens
Source: Harmonizome dataset Tahoe Therapeutics Tahoe 100M Perturbation Atlas
Set type: drug perturbation
Association: gene-drug perturbation associations by differential expression of gene following drug perturbation
Measurement: gene expression by RNA-seq

Increased expression (100):
- RPL23 (ribosomal protein L23)
- ZMYND8 (zinc finger MYND-type containing 8)
- RPL19 (ribosomal protein L19)
- FTH1 (ferritin heavy chain 1)
- PTMA (prothymosin alpha)
- RPS3 (ribosomal protein S3)
- HSP90AA1 (heat shock protein 90 alpha family class A member 1)
- HSP90AB1 (heat shock protein 90 alpha family class B member 1)
- ASPH (aspartate beta-hydroxylase)
- ENO1 (enolase 1)
- TMSB10 (thymosin beta 10)
- CALM1 (calmodulin 1)
- RPL12 (ribosomal protein L12)
- SERPINA3 (serpin family A member 3)
- SCD (stearoyl-CoA desaturase)
- SET (SET nuclear proto-oncogene)
- PRRC2C (proline rich coiled-coil 2C)
- ANKRD12 (ankyrin repeat domain 12)
- YWHAB (tyrosine 3-monooxygenase/tryptophan 5-monooxygenase activation protein beta)
- EIF1 (eukaryotic translation initiation factor 1)
- RPS19 (ribosomal protein S19)
- ACSS2 (acyl-CoA synthetase short chain family member 2)
- ZFP36L1 (ZFP36 like 1 zinc finger CCCH-type)
- RPL35A (ribosomal protein L35a)
- RPS6 (ribosomal protein S6)
- HSP90B1 (heat shock protein 90 beta family member 1)
- MUC6 (mucin 6, oligomeric mucus/gel-forming (gene/pseudogene))
- RPL37A (ribosomal protein L37a)
- NDRG1 (N-myc downstream regulated 1)
- SRRM2 (serine/arginine repetitive matrix 2)
- SLC38A1 (solute carrier family 38 member 1)
- RPS8 (ribosomal protein S8)
- PABPC1 (poly(A) binding protein cytoplasmic 1)
- RPL37 (ribosomal protein L37)
- B2M (beta-2-microglobulin)
- LRRFIP1 (LRR binding FLII interacting protein 1)
- NUCKS1 (nuclear casein kinase and cyclin dependent kinase substrate 1)
- RPS12 (ribosomal protein S12)
- RPL31 (ribosomal protein L31)
- LASP1 (LIM and SH3 protein 1)
- RAB6A (RAB6A, member RAS oncogene family)
- TMEM165 (transmembrane protein 165)
- FTL (ferritin light chain)
- GBE1 (1,4-alpha-glucan branching enzyme 1)
- RPL35 (ribosomal protein L35)
- ATP1B1 (ATPase Na+/K+ transporting subunit beta 1)
- RPS2 (ribosomal protein S2)
- WSB1 (WD repeat and SOCS box containing 1)
- LMNA (lamin A/C)
- BNIP3L (BCL2 interacting protein 3 like)
- KRT19 (keratin 19)
- RPL18 (ribosomal protein L18)
- RPS17 (ribosomal protein S17)
- RPL4 (ribosomal protein L4)
- EZR (ezrin)
- FBXL20 (F-box and leucine rich repeat protein 20)
- AKAP9 (A-kinase anchoring protein 9)
- FAM13A (family with sequence similarity 13 member A)
- MT2A (metallothionein 2A)
- RPL5 (ribosomal protein L5)
- RPS14 (ribosomal protein S14)
- MMP24OS (MMP24 opposite strand)
- ACTG1 (actin gamma 1)
- EGFR (epidermal growth factor receptor)
- RPL26 (ribosomal protein L26)
- TAX1BP1 (Tax1 binding protein 1)
- LUC7L3 (LUC7 like 3 pre-mRNA splicing factor)
- P4HA1 (prolyl 4-hydroxylase subunit alpha 1)
- TOMM20 (translocase of outer mitochondrial membrane 20)
- ERO1A (endoplasmic reticulum oxidoreductase 1 alpha)
- GOLGA4 (golgin A4)
- RACK1 (receptor for activated C kinase 1)
- CBX3 (chromobox 3)
- TOP2A (DNA topoisomerase II alpha)
- HSPD1 (heat shock protein family D (Hsp60) member 1)
- LOC112694756 (uncharaterized LOC112694756)
- PGK1 (phosphoglycerate kinase 1)
- RPL30 (ribosomal protein L30)
- KIF5B (kinesin family member 5B)
- BBX (BBX high mobility group box domain containing)
- TMEM123 (transmembrane protein 123)
- RPL34 (ribosomal protein L34)
- EEF2 (eukaryotic translation elongation factor 2)
- BRD4 (bromodomain containing 4)
- FBXO32 (F-box protein 32)
- PNISR (PNN interacting serine and arginine rich protein)
- CALR (calreticulin)
- ANLN (anillin, actin binding protein)
- LDHA (lactate dehydrogenase A)
- RPS27 (ribosomal protein S27)
- RPLP1 (ribosomal protein lateral stalk subunit P1)
- RPL17-C18orf32 (RPL17-C18orf32 readthrough)
- MBNL2 (muscleblind like splicing regulator 2)
- BIRC3 (baculoviral IAP repeat containing 3)
- KMT2E (lysine methyltransferase 2E (inactive))
- DSPP (dentin sialophosphoprotein)
- OGA (O-GlcNAcase)
- IFI6 (interferon alpha inducible protein 6)
- SOX4 (SRY-box transcription factor 4)
- GAPDH (glyceraldehyde-3-phosphate dehydrogenase)

Decreased expression (100):
CDK12, NEDD4L, ACACA, CATSPERB, TRPS1, VMP1, ITCH, THSD4, EXT1, SHANK2, INPP4B, HSPA5, HMGCS1, EHMT1, CLTC, TC2N, ZFAND3, PBX1, PPP6R3, NTN4, ARID5B, NAALADL2, KAZN, DNAH14, AGFG1,
ACTN4, PTPRK, STRN3, NAMPT, PTK2, YAP1, TBL1XR1, BCAS1, GLCCI1, MSI2, AGAP1, TENM2, NFIA, LGALS12, SERPINB4, ARIH1, COBL, ARHGAP32, MARCHF7, CEMIP, STXBP4, FNDC3B, MAPK8, GNB1, DOCK5,
LRBA, ARFGEF2, LARP4B, NRP1, PMEPA1, TRIO, PSME4, ELOVL5, LPP, AHNAK, OLA1, ERBB4, WWC1, IMMP2L, POLA1, DDX5, SLC20A2, MYO5B, ACSL3, DIP2B, CCNL1, SLC24A3, SEPTIN11, MYO1D, RPS6KB1,
APP, GMDS, PGR, GPCPD1, GSE1, PHLDB2, AZIN1, UBE2H, MED13L, TFRC, WDFY3, CYP1B1, PRKCA, EFNA5, ZFAND6, USP14, NF1, ALCAM, SGMS1, HIF1A, MPRIP, CD164, CUX1, TANC1, USP3

Set: Nafamostat (mesylate)_BT-474
Nafamostat (mesylate) perturbation in BT-474 cell line (Tahoe Therapeutics)
